# BRD-A76490030_2-[(chloroacetyl)(3,4-dimethylphenyl)amino]-N-cyclohexyl-2-pyridin-3-ylacetamide_MCF7_24.0_h_10.0_um

Organism: Homo sapiens
Source: Harmonizome dataset LINCS L1000 CMAP Signatures of Differentially Expressed Genes for Small Molecules
Set type: small molecule perturbation
Association: gene-small molecule associations by differential expression of gene following small molecule perturbation
Measurement: gene expression by L1000 assay

Increased expression (67):
S100P BMP7 SPOCK1 CBR3 HSPA1A CCND2 GPX1 AKR1C1 DEFA4 CDKN1A ALDH1A3 JAG1 KRT6A ANXA1 DDIT4 GCLM FEZ1 1060P11.3 ZMAT3 SOX9 ASAP2 TXNRD1 PIR UPP1 LYPD1
PDGFA GAS6 IER5 SQSTM1 HSPA6 BTG3 MAFG FOSL1 KIF1A LRP4 PLAU GPM6B EPAS1 HMOX1 MAP1B FOXF2 BGN TUBB2B MPO NPTX2 CTSL ZNF91 PTN ABHD4 KDM3A
UCHL1 GADD45A ABCA1 SFN A2M RGCC COMP ETV5 DLX2 AZU1 MAP1LC3B ELANE SLC7A11 ARHGEF4 SLC48A1 POPDC3 ASNS

Decreased expression (133):
- ACLY (ATP citrate lyase)
- ADH5 (alcohol dehydrogenase 5 (class III), chi polypeptide)
- AGR2 (anterior gradient 2, protein disulphide isomerase family member)
- AKAP7 (A-kinase anchoring protein 7)
- ALDH1A1 (aldehyde dehydrogenase 1 family member A1)
- ANXA6 (annexin A6)
- ARL6IP5 (ARF like GTPase 6 interacting protein 5)
- BAMBI (BMP and activin membrane bound inhibitor)
- BCHE (butyrylcholinesterase)
- BIRC5 (baculoviral IAP repeat containing 5)
- BUB1 (BUB1 mitotic checkpoint serine/threonine kinase)
- C2CD5 (C2 calcium dependent domain containing 5)
- CA12 (carbonic anhydrase 12)
- CCNA2 (cyclin A2)
- CCND1 (cyclin D1)
- CCNF (cyclin F)
- CD200 (CD200 molecule)
- CDK1 (cyclin dependent kinase 1)
- CDK4 (cyclin dependent kinase 4)
- CENPA (centromere protein A)
- CHEK2 (checkpoint kinase 2)
- CITED2 (Cbp/p300 interacting transactivator with ED-rich tail 2)
- COX17 (cytochrome c oxidase copper chaperone COX17)
- CTSH (cathepsin H)
- CXCL12 (C-X-C motif chemokine ligand 12)
- CYB5A (cytochrome b5 type A)
- DAAM1 (dishevelled associated activator of morphogenesis 1)
- DBF4 (DBF4-CDC7 kinase regulatory subunit)
- DCK (deoxycytidine kinase)
- DCPH1 (damage control phosphatase 1)
- DLGAP5 (DLG associated protein 5)
- DMAC2L (distal membrane arm assembly component 2 like)
- DNAJC12 (DnaJ heat shock protein family (Hsp40) member C12)
- DTL (denticleless E3 ubiquitin protein ligase adapter)
- EFEMP1 (EGF-like fibulin extracellular matrix protein 1)
- ELOVL6 (ELOVL fatty acid elongase 6)
- ESR1 (estrogen receptor 1)
- FAM13A (family with sequence similarity 13 member A)
- FBP1 (fructose-bisphosphatase 1)
- FEN1 (flap structure-specific endonuclease 1)
- FGB (fibrinogen beta chain)
- FLNB (filamin B)
- GALNT6 (polypeptide N-acetylgalactosaminyltransferase 6)
- GATA3 (GATA binding protein 3)
- GCH1 (GTP cyclohydrolase 1)
- GINS1 (GINS complex subunit 1)
- GLRX (glutaredoxin)
- GRB14 (growth factor receptor bound protein 14)
- GREB1 (growth regulating estrogen receptor binding 1)
- GRWD1 (glutamate rich WD repeat containing 1)
- HLTF (helicase like transcription factor)
- HOXC6 (homeobox C6)
- IFIT1 (interferon induced protein with tetratricopeptide repeats 1)
- IGFBP4 (insulin like growth factor binding protein 4)
- JCHAIN (joining chain of multimeric IgA and IgM)
- KIF20A (kinesin family member 20A)
- LGALS3BP (galectin 3 binding protein)
- LMNB1 (lamin B1)
- LOC100505650
- LPCAT1 (lysophosphatidylcholine acyltransferase 1)
- LSM3 (LSM3 homolog, U6 small nuclear RNA and mRNA degradation associated)
- LSM5 (LSM5 homolog, U6 small nuclear RNA and mRNA degradation associated)
- MAD2L1 (mitotic arrest deficient 2 like 1)
- MARCKSL1 (MARCKS like 1)
- MELK (maternal embryonic leucine zipper kinase)
- MGP (matrix Gla protein)
- MINDY1 (MINDY lysine 48 deubiquitinase 1)
- MKI67 (marker of proliferation Ki-67)
- MLPH (melanophilin)
- MSH6 (mutS homolog 6)
- MTHFD1 (methylenetetrahydrofolate dehydrogenase, cyclohydrolase and formyltetrahydrofolate synthetase 1)
- MUC1 (mucin 1, cell surface associated)
- MYB (MYB proto-oncogene, transcription factor)
- NAT1 (N-acetyltransferase 1)
- NEDD9 (neural precursor cell expressed, developmentally down-regulated 9)
- NET1 (neuroepithelial cell transforming 1)
- NFIB (nuclear factor I B)
- NHERF1 (NHERF family PDZ scaffold protein 1)
- NME4 (NME/NM23 nucleoside diphosphate kinase 4)
- NR2F2 (nuclear receptor subfamily 2 group F member 2)
- NRIP1 (nuclear receptor interacting protein 1)
- PAFAH1B3 (platelet activating factor acetylhydrolase 1b catalytic subunit 3)
- PCLAF (PCNA clamp associated factor)
- PCNA (proliferating cell nuclear antigen)
- PDZK1 (PDZ domain containing 1)
- PLAAT3 (phospholipase A and acyltransferase 3)
- PLAAT4 (phospholipase A and acyltransferase 4)
- PLCB1 (phospholipase C beta 1)
- PLK1 (polo like kinase 1)
- PLS1 (plastin 1)
- POLE2 (DNA polymerase epsilon 2, accessory subunit)
- PRC1 (protein regulator of cytokinesis 1)
- PRPS1 (phosphoribosyl pyrophosphate synthetase 1)
- PRSS23 (serine protease 23)
- RAB25 (RAB25, member RAS oncogene family)
- RBM47 (RNA binding motif protein 47)
- RBPMS (RNA binding protein, mRNA processing factor)
- RHOB (ras homolog family member B)
- RPL31 (ribosomal protein L31)
- RRM2 (ribonucleotide reductase regulatory subunit M2)
- RRS1 (regulator of ribosome synthesis 1)
- S100A4 (S100 calcium binding protein A4)
- SELENBP1 (selenium binding protein 1)
- SIAH2 (siah E3 ubiquitin protein ligase 2)
- SLC19A2 (solute carrier family 19 member 2)
- SLC27A2 (solute carrier family 27 member 2)
- SNRPE (small nuclear ribonucleoprotein polypeptide E)
- SOX4 (SRY-box transcription factor 4)
- SPDEF (SAM pointed domain containing ETS transcription factor)
- STMN1 (stathmin 1)
- TACSTD2 (tumor associated calcium signal transducer 2)
- TBC1D9 (TBC1 domain family member 9)
- TFF1 (trefoil factor 1)
- TFF3 (trefoil factor 3)
- TFPI2 (tissue factor pathway inhibitor 2)
- TMEM106C (transmembrane protein 106C)
- TMEM97 (transmembrane protein 97)
- TMPO (thymopoietin)
- TOP2A (DNA topoisomerase II alpha)
- TPD52L1 (TPD52 like 1)
- TSPAN13 (tetraspanin 13)
- TSPAN4 (tetraspanin 4)
- TSPAN6 (tetraspanin 6)
- TUBA1A (tubulin alpha 1a)
- TUBB (tubulin beta class I)
- TYMS (thymidylate synthetase)
- UBR7 (ubiquitin protein ligase E3 component n-recognin 7)
- UGT2B28 (UDP glucuronosyltransferase family 2 member B28)
- VRK1 (VRK serine/threonine kinase 1)
- WEE1 (WEE1 G2 checkpoint kinase)
- WFDC2 (WAP four-disulfide core domain 2)
- XBP1 (X-box binding protein 1)
- ZWINT (ZW10 interacting kinetochore protein)
